# LJP007 HT29 24H-CGP-60474-0.37

Organism: Homo sapiens
Source: Enrichr library LINCS L1000 Chem Pert
Set type: genes differentially expressed after treatment with a drug or compound
Resource: https://clue.io/

Up-regulated or higher (147):
- ADGRF5 (adhesion G protein-coupled receptor F5)
- ANGPTL2 (angiopoietin like 2)
- ANKRD36B (ankyrin repeat domain 36B)
- ASPN (asporin)
- ATF3 (activating transcription factor 3)
- ATP5F1E (ATP synthase F1 subunit epsilon)
- ATP6V0E2 (ATPase H+ transporting V0 subunit e2)
- ATXN1 (ataxin 1)
- BACE2 (beta-secretase 2)
- BCHE (butyrylcholinesterase)
- BICD1 (BICD cargo adaptor 1)
- C1orf54 (chromosome 1 open reading frame 54)
- CADM1 (cell adhesion molecule 1)
- CCN1 (cellular communication network factor 1)
- CCN2 (cellular communication network factor 2)
- CD3D (CD3 delta subunit of T-cell receptor complex)
- CETN2 (centrin 2)
- CFI (complement factor I)
- CHI3L1 (chitinase 3 like 1)
- CKB (creatine kinase B)
- CLEC2B (C-type lectin domain family 2 member B)
- COL11A1 (collagen type XI alpha 1 chain)
- COL4A5 (collagen type IV alpha 5 chain)
- COL5A2 (collagen type V alpha 2 chain)
- COL9A3 (collagen type IX alpha 3 chain)
- COXFA4 (cytochrome c oxidase associated subunit FA4)
- CSAD (cysteine sulfinic acid decarboxylase)
- CSRP2 (cysteine and glycine rich protein 2)
- CTSB (cathepsin B)
- CYBRD1 (cytochrome b reductase 1)
- DST (dystonin)
- DUSP1 (dual specificity phosphatase 1)
- DUSP10 (dual specificity phosphatase 10)
- ECHDC2 (enoyl-CoA hydratase domain containing 2)
- ECM1 (extracellular matrix protein 1)
- EDNRA (endothelin receptor type A)
- EGR1 (early growth response 1)
- ENO2 (enolase 2)
- ENPEP (glutamyl aminopeptidase)
- F2R (coagulation factor II thrombin receptor)
- FOS (Fos proto-oncogene, AP-1 transcription factor subunit)
- FRY (FRY microtubule binding protein)
- GALC (galactosylceramidase)
- GATAD1 (GATA zinc finger domain containing 1)
- GLUL (glutamate-ammonia ligase)
- GNG10 (G protein subunit gamma 10)
- GOLGA8A (golgin A8 family member A)
- GOLGA8B (golgin A8 family member B)
- GPM6A (glycoprotein M6A)
- GSTM3 (glutathione S-transferase mu 3)
- H4C11 (H4 clustered histone 11)
- H4C8 (H4 clustered histone 8)
- HBE1 (hemoglobin subunit epsilon 1)
- HGF (hepatocyte growth factor)
- HLA-DQA1 (major histocompatibility complex, class II, DQ alpha 1)
- IDS (iduronate 2-sulfatase)
- IFI6 (interferon alpha inducible protein 6)
- IGFBP2 (insulin like growth factor binding protein 2)
- IGFBP5 (insulin like growth factor binding protein 5)
- IGFBP7 (insulin like growth factor binding protein 7)
- IL1R1 (interleukin 1 receptor type 1)
- IL6ST (interleukin 6 cytokine family signal transducer)
- ISG15 (ISG15 ubiquitin like modifier)
- ITM2A (integral membrane protein 2A)
- ITPR1 (inositol 1,4,5-trisphosphate receptor type 1)
- KLHL24 (kelch like family member 24)
- LOC100272216
- LOX (lysyl oxidase)
- LRRC17 (leucine rich repeat containing 17)
- LTBP1 (latent transforming growth factor beta binding protein 1)
- MAGEB2 (MAGE family member B2)
- MAP4K4 (mitogen-activated protein kinase kinase kinase kinase 4)
- MBD4 (methyl-CpG binding domain 4, DNA glycosylase)
- MDFIC (MyoD family inhibitor domain containing)
- METRN (meteorin, glial cell differentiation regulator)
- MMP11 (matrix metallopeptidase 11)
- MMP3 (matrix metallopeptidase 3)
- MMP9 (matrix metallopeptidase 9)
- MSX1 (msh homeobox 1)
- MT1E (metallothionein 1E)
- MT1F (metallothionein 1F)
- MT1G (metallothionein 1G)
- MT1H (metallothionein 1H)
- MT1M (metallothionein 1M)
- MT1X (metallothionein 1X)
- MXI1 (MAX interactor 1, dimerization protein)
- MXRA7 (matrix remodeling associated 7)
- MYO1B (myosin IB)
- NAMPT (nicotinamide phosphoribosyltransferase)
- NDUFA1 (NADH:ubiquinone oxidoreductase subunit A1)
- NDUFB2 (NADH:ubiquinone oxidoreductase subunit B2)
- NETO2 (neuropilin and tolloid like 2)
- NGRN (neugrin, neurite outgrowth associated)
- NIBAN1 (niban apoptosis regulator 1)
- NPIPB3 (nuclear pore complex interacting protein family member B3)
- NQO2 (N-ribosyldihydronicotinamide:quinone dehydrogenase 2)
- NR3C1 (nuclear receptor subfamily 3 group C member 1)
- NR4A2 (nuclear receptor subfamily 4 group A member 2)
- NR4A3 (nuclear receptor subfamily 4 group A member 3)
- NTM (neurotrimin)
- PDLIM3 (PDZ and LIM domain 3)
- POSTN (periostin)
- PPFIBP1 (PPFIB scaffold protein 1)
- PSPH (phosphoserine phosphatase)
- PXDN (peroxidasin)
- RAMP1 (receptor activity modifying protein 1)
- RBP1 (retinol binding protein 1)
- RCAN1 (regulator of calcineurin 1)
- REG1A (regenerating family member 1 alpha)
- RETREG1 (reticulophagy regulator 1)
- RGS1 (regulator of G protein signaling 1)
- RGS16 (regulator of G protein signaling 16)
- RPS5 (ribosomal protein S5)
- RRAGD (Ras related GTP binding D)
- SAT1 (spermidine/spermine N1-acetyltransferase 1)
- SCP2 (sterol carrier protein 2)
- SDC2 (syndecan 2)
- SERPINA1 (serpin family A member 1)
- SERPINA3 (serpin family A member 3)
- SERPING1 (serpin family G member 1)
- SF1 (splicing factor 1)
- SLA (Src like adaptor)
- SLC2A3 (solute carrier family 2 member 3)
- SMYD3 (SET and MYND domain containing 3)
- SNHG32 (small nucleolar RNA host gene 32)
- SOCS2 (suppressor of cytokine signaling 2)
- SOD2 (superoxide dismutase 2)
- STC1 (stanniocalcin 1)
- STC2 (stanniocalcin 2)
- SULF1 (sulfatase 1)
- TCF4 (transcription factor 4)
- TCF7 (transcription factor 7)
- TIMP3 (TIMP metallopeptidase inhibitor 3)
- TM7SF2 (transmembrane 7 superfamily member 2)
- TMT1A (thiol methyltransferase 1A)
- TRA2A (transformer 2 alpha homolog)
- TSPAN7 (tetraspanin 7)
- TTC3 (tetratricopeptide repeat domain 3)
- TYROBP (transmembrane immune signaling adaptor TYROBP)
- VEGFA (vascular endothelial growth factor A)
- VWA5A (von Willebrand factor A domain containing 5A)
- WSB1 (WD repeat and SOCS box containing 1)
- XAF1 (XIAP associated factor 1)
- YPEL5 (yippee like 5)
- ZDHHC11 (zDHHC palmitoyltransferase 11)
- ZEB1 (zinc finger E-box binding homeobox 1)
- ZSCAN18 (zinc finger and SCAN domain containing 18)

Down-regulated or lower (105):
ADGRG2, AKR1B10, ATMIN, ATP1B1, BLCAP, CALML3, CCNA2, CCNB2, CCT5, CD24, CD38, CD79A, CDC20, CDC25B, CDC42EP3, CDH1, CEACAM1, CEACAM5, CLTC, CSNK1D, CTBP2, CX3CR1, DCK, DKK1, DTX4,
ERBB2, ETS1, FERMT1, GEMIN4, GPX2, GRWD1, HMGCS1, HMGCS2, HNRNPAB, HPGD, HSPA8, IGFBP4, IGFBP6, IGHM, IGKV1-5, IGKV4-1, IGL, INAVA, INPP1, JCHAIN, KCNN4, KLF5, KLK5, KLK6, KRT14,
KRT17, KRT23, KRT81, LASP1, MALL, MARCKS, MCM10, MELK, MKI67, MYH11, NOP56, NR1H2, NUP62, OPN3, PCNA, PIP4K2B, PLCXD1, PLEC, PNP, POU2AF1, PSMG1, PUF60, RBM14, RNPS1, RPL37A,
S100A2, S100A7, S100A9, SERPINB5, SFN, SLC35F2, SNRNP40, SNRPB, SNX7, SOX4, SOX9, SRSF1, STAP1, SUPV3L1, SUV39H1, SYNCRIP, TIMM9, TM4SF1, TM9SF3, TNFAIP2, TP53, TPBG, TRIM29, TUBA4A, TXLNA,
UBE2C, UBE2I, VCP, XBP1, XPO7
